Set: Rutin (trihydrate)_AsPC-1
Species: Homo sapiens
Database: Harmonizome dataset Tahoe Therapeutics Tahoe 100M Perturbation Atlas
Description: Rutin (trihydrate) perturbation in AsPC-1 cell line (Tahoe Therapeutics)
Set type: drug perturbation
Association: gene-drug perturbation associations by differential expression of gene following drug perturbation
Measurement: gene expression by RNA-seq

Increased expression (100):
MUC17 FLNB PLEC MYH9 NDRG1 AKAP12 MAP4K4 APLP2 GRB10 MBOAT2 UBA6 MCL1 CORO1C HSP90AB1 PCBP2 ACTN4 ITPRID2 ERRFI1 ATP2B4 SPTBN1 PGK1 DSPP PPP1R15A RCOR1 HSPA8
TPM3 MPRIP ABTB2 BAIAP2L1 FAM107B MACF1 ITGB1 MSN TSC22D2 HNRNPA1 BNIP3L ADAM9 ERO1A LAMB3 IGFBP3 ITGA6 SEMA3B EZR PARD3 PABPC1 FMNL2 ADAM17 SPAG9 BHLHE40 SLC2A1
ZEB1 LAMC2 AKAP13 ESYT2 TNIP1 CAPRIN2 NCOR2 FXR1 SNX9 KRT18 PELI1 OGA PICALM PTPN12 EEF1A1 ARGLU1 DPY19L1 ASAP2 WAC ITPR3 APBB2 KIRREL1 HNRNPU STAM ARHGEF2
F3 YTHDC1 DDIT4 TGM2 RABGEF1 FAM13A ATP2B1 NUP58 KDM6A CTBP2 PTPRJ RPL19 CCNY UBC DNAJC5 OSBPL9 CTNNB1 RAPH1 TRIO FGD6 EEF2 HUWE1 SOD2 FNDC3B SEPTIN9

Decreased expression (100):
- TMSB10 (thymosin beta 10)
- ARPC1B (actin related protein 2/3 complex subunit 1B)
- TPT1 (tumor protein, translationally-controlled 1)
- CD55 (CD55 molecule (Cromer blood group))
- GAPDH (glyceraldehyde-3-phosphate dehydrogenase)
- PTPRR (protein tyrosine phosphatase receptor type R)
- S100A10 (S100 calcium binding protein A10)
- ACTG1 (actin gamma 1)
- ARL6IP1 (ARL6 interacting reticulophagy regulator 1)
- PRSS3 (serine protease 3)
- VCAN (versican)
- EFNA5 (ephrin A5)
- DDX60L (DExD/H-box 60 like)
- RPL34 (ribosomal protein L34)
- S100A4 (S100 calcium binding protein A4)
- GREB1L (GREB1 like retinoic acid receptor coactivator)
- RPL8 (ribosomal protein L8)
- RPS21 (ribosomal protein S21)
- RPL35A (ribosomal protein L35a)
- RAB2A (RAB2A, member RAS oncogene family)
- PTMA (prothymosin alpha)
- RPS24 (ribosomal protein S24)
- RRBP1 (ribosome binding protein 1)
- MAML2 (mastermind like transcriptional coactivator 2)
- SKAP2 (src kinase associated phosphoprotein 2)
- RPLP1 (ribosomal protein lateral stalk subunit P1)
- RPL12 (ribosomal protein L12)
- RPLP0 (ribosomal protein lateral stalk subunit P0)
- KLF6 (KLF transcription factor 6)
- TXNRD1 (thioredoxin reductase 1)
- RPL30 (ribosomal protein L30)
- EHBP1 (EH domain binding protein 1)
- RPL37A (ribosomal protein L37a)
- ARPC1A (actin related protein 2/3 complex subunit 1A)
- LY6E (lymphocyte antigen 6 family member E)
- ZBTB20 (zinc finger and BTB domain containing 20)
- RPS13 (ribosomal protein S13)
- FTL (ferritin light chain)
- RPS27A (ribosomal protein S27a)
- SQSTM1 (sequestosome 1)
- EPCAM (epithelial cell adhesion molecule)
- LMTK2 (lemur tail kinase 2)
- FTH1 (ferritin heavy chain 1)
- THOC2 (THO complex subunit 2)
- AGAP1 (ArfGAP with GTPase domain, ankyrin repeat and PH domain 1)
- S100A6 (S100 calcium binding protein A6)
- CALU (calumenin)
- MORF4L2 (mortality factor 4 like 2)
- TAX1BP1 (Tax1 binding protein 1)
- MYL12B (myosin light chain 12B)
- EIF1 (eukaryotic translation initiation factor 1)
- GNAS (GNAS complex locus)
- HMGA2 (high mobility group AT-hook 2)
- GCC2 (GRIP and coiled-coil domain containing 2)
- ARPC2 (actin related protein 2/3 complex subunit 2)
- RACK1 (receptor for activated C kinase 1)
- PDE4D (phosphodiesterase 4D)
- ANXA2 (annexin A2)
- MYOF (myoferlin)
- RPS8 (ribosomal protein S8)
- RPL26 (ribosomal protein L26)
- SPATS2L (spermatogenesis associated serine rich 2 like)
- AKAP9 (A-kinase anchoring protein 9)
- IRF2BP2 (interferon regulatory factor 2 binding protein 2)
- RPS3 (ribosomal protein S3)
- HSPA5 (heat shock protein family A (Hsp70) member 5)
- SERPINB1 (serpin family B member 1)
- CD2AP (CD2 associated protein)
- RPL37 (ribosomal protein L37)
- MRPS6 (mitochondrial ribosomal protein S6)
- HIBADH (3-hydroxyisobutyrate dehydrogenase)
- HERC4 (HECT and RLD domain containing E3 ubiquitin protein ligase 4)
- MAP3K2 (mitogen-activated protein kinase kinase kinase 2)
- IER3 (immediate early response 3)
- MAP3K5 (mitogen-activated protein kinase kinase kinase 5)
- PRELID2 (PRELI domain containing 2)
- TM4SF1 (transmembrane 4 L six family member 1)
- S100A11 (S100 calcium binding protein A11)
- JMJD1C (jumonji domain containing 1C)
- DNTTIP1 (deoxynucleotidyltransferase terminal interacting protein 1)
- TAF1D (TATA-box binding protein associated factor, RNA polymerase I subunit D)
- PARP14 (poly(ADP-ribose) polymerase family member 14)
- RPL9 (ribosomal protein L9)
- ARHGAP5 (Rho GTPase activating protein 5)
- EIF2S2 (eukaryotic translation initiation factor 2 subunit beta)
- ARF1 (ARF GTPase 1)
- RPLP2 (ribosomal protein lateral stalk subunit P2)
- UBE2B (ubiquitin conjugating enzyme E2 B)
- IFRD1 (interferon related developmental regulator 1)
- TMBIM1 (transmembrane BAX inhibitor motif containing 1)
- CEACAM5 (CEA cell adhesion molecule 5)
- RIGI (RNA sensor RIG-I)
- RPS28 (ribosomal protein S28)
- RTN3 (reticulon 3)
- PNRC1 (proline rich nuclear receptor coactivator 1)
- CEACAM6 (CEA cell adhesion molecule 6)
- RPS6 (ribosomal protein S6)
- SDC4 (syndecan 4)
- RPL31 (ribosomal protein L31)
- IFI16 (interferon gamma inducible protein 16)
